Set: LBH
Species: Homo sapiens
Database: Harmonizome dataset LINCS L1000 CMAP CRISPR Knockout Consensus Signatures
Description: limb bud and heart development.  (NCBI Entrez Gene Database, 81606)
Link: https://ncbi.nlm.nih.gov/gene/81606
Set type: gene perturbation
Association: gene-gene associations by differential expression of gene A following perturbation of gene B
Measurement: gene expression by L1000 assay

Increased expression (250):
CXCL12, HBB, NUSAP1, MAP7, OLFM4, ESR1, CXCL14, ZBTB18, RAPSN, PTK2, DACH1, IGFBP2, SLC3A1, PRKACB, PROM1, AKAP8, IDH2, ALCAM, CCDC47, FASN, GATM, TSPYL5, PRPF4, IGFBP5, LEPR,
HOXC6, VCAM1, DCXR, PDIA3, MFHAS1, HOXC10, HELLS, TNFSF13B, ASRGL1, AMACR, TFF3, PRC1, CRYM, INSIG1, LGALS1, XPO7, RAD23B, CYP2B6, SCD, EIF5A, LGR5, CLCA1, ADIRF, AQP1, PPA2,
CXCL6, OLFM1, SORL1, CCNF, PTP4A2, CEP15, PTCH1, RPS4Y1, DEFA5, POLE2, SUCLG2, ACSM3, TM9SF3, ATP8A1, NRGN, LMNB1, DHFR, PRDX2, UNG, PDCD4, UGT2B28, LEFTY1, NPM3, GGCT, PTGS2,
FGFR3, NUCKS1, FADS1, PRUNE2, ACAT2, ASF1B, EXPH5, NTRK2, TMSB15A, SLC37A4, SDC1, SLC5A6, DEFA6, HS3ST1, NFASC, PACSIN3, HS3ST2, HMGB3, DUT, APLP2, PCCA, LSM5, SUV39H1, TECR, HADHA,
RLIG1, ABHD10, ZDHHC6, RAPGEF5, REG3A, ELOVL6, PCSK1, RRM1, BCL11A, TXNIP, NR2F2, IL13RA2, S100A6, CTSK, FOXM1, SLC39A8, ACE2, PHF20, MCM6, RNF167, DHCR24, CBX5, ISL1, SPCS3, GATAD2A,
C1orf115, ICMT, TBL1XR1, HYOU1, GNAQ, DNASE1L3, CDC42EP3, CDCA4, REG1B, P4HB, FABP7, THYN1, NEK2, FKBP1B, DEGS1, NFATC3, PLA2G7, ADD3, PDZK1, MBD1, FCER1A, IARS2, PLN, RNASE2, ACSL5,
RAB21, TMT1A, ADO, H2AX, FBXW2, SH3BGRL, CADPS2, RPIA, ABCB1, SERPINE2, CDKN1B, NEIL3, ASCL1, PRKDC, SDC2, FXYD2, KIFC1, CIT, ANPEP, PID1, TARP, CPVL, AMD1, ISOC1, CYP39A1,
BNIP3L, NANOG, EIF1AY, EIF4B, TRIM8, PCLO, IMPDH2, PLA2G12A, GREM1, COL4A3, LPGAT1, LIG1, CHN2, TMPO, NEBL, MAOA, ZBTB20, GALNT6, CLDN3, PLEKHF2, PRG2, MAP3K5, TMEM176B, TEX2, PCLAF,
CD1E, FGF13, PARM1, ZWINT, FRZB, PSD3, ZNF274, TFF1, LBR, KHK, YKT6, TFPI2, LAMP5, GSTT1, VAV3, OGDHL, MYBL1, TMEM38B, MANSC1, PSIP1, QPCT, NLGN4X, CENPU, ANXA6, IL17RB,
RAD51, NETO2, PITPNC1, GINS1, TMEM176A, CTBP2, ZNF443, NDRG2, TTC19, RSBN1, KDM5D, TOP2A, APMAP, CYP4F3, ABCC4, NAT1, LSM2, CD200, WDR76, TMEM183A, HPF1, IL27RA, TXNDC9, PTPRN2, OIP5

Decreased expression (249):
HSPA1A, CHAC1, MAGEA3, HSPA6, AKR1C2, POSTN, ATF3, COG7, AKR1B10, FN1, KRT17, SERPINB2, SLPI, CXCL13, KYNU, TM4SF1, PRSS23, CXCL10, F2RL1, CXCL8, H2BC12, HMOX1, TNFSF10, MAGEA12, GBP2,
DDIT3, IFI27, EMP1, PEG10, NXN, EGFL6, GPRC5A, ASS1, EGR1, IFIT3, SLC7A11, IFI44L, GBP1, MYC, AKR1C1, DSP, LAMB3, POLDIP2, RRAGA, ASNS, S100A2, LGALS3BP, KLF6, TGFB3, PMAIP1,
SERPINB8, FHL2, XIC, MVP, STC2, CTTN, IFI44, CD14, AIM2, AKAP9, MAGEA1, FRS2, H2AC6, ANXA3, BAG2, MIR22HG, OAS1, CXCL11, COL5A1, MAFB, TIPARP, GJA1, LRRC15, VSIG4, TNFSF4,
JMJD6, GADD45A, PIEZO2, NPC1, NSFL1C, DNAJA1, FGG, COL5A2, H2BC5, ATP6V1D, CRISPLD2, HOMER1, TNNC1, HSPH1, LYPD1, STEAP1, CLEC2B, HACD1, CRCT1, PI3, SERPINH1, TENT5A, CCN2, AMDHD2, CSTB,
GAB2, RELB, CRK, CDKN1A, BTG3, OASL, ISG20, CIDEC, NAV3, IFIT1, CD55, KRT16, NFKBIA, ADM, ALOX5AP, IFRD1, MAGEA4, IL1RN, MT1X, PPP1R15A, EVI2A, LOX, FOSL1, IRF1, DUSP14,
ADIPOQ, BCAT1, TTN, ZMAT3, SPINK1, FOSL2, CEL, CD163, CKM, FOXF2, NR0B1, TYMP, KRT14, XAF1, ZBTB35, GASK1B, LHFPL2, TRIM16, CHORDC1, PPFIA1, IER5, PLK3, NEU1, BIK, ABCC3,
FSTL3, SAMD9, DHRS2, BTN2A1, TNFRSF12A, SLC38A1, IL32, ABHD4, SERPINB1, ACTA1, FGA, POLR2D, SCEL, RTP4, CAV2, GCNT3, IRF7, PSCA, DKK1, RIGI, DDR2, MALL, FKBP11, ASPH, SERPINA5,
C21orf91, AHSA1, TSG101, IGF2BP3, MUC5AC, PGGHG, AAMDC, CCN3, ID3, DUSP2, EPS8L2, OSBPL2, ANXA1, KRT81, PLBD1, CTSB, EDN1, DCBLD2, SSX1, ISG15, LAPTM4B, ANKRD12, SIRT3, TMEM185B, CLDN1,
SGCB, RSAD2, SYNGR3, GOLGB1, PARP12, TGFBR2, TAP1, AMIGO2, ARL14, CCDC90B, TALDO1, ATP6V1C1, RBMS1, TIMM22, DNAJB1, COMMD3, MAFG, RHOF, CAV1, SNAI2, MAP1LC3B, UPP1, SULT1A1, PERP, MAST4,
MET, PMEL, PHF11, MCM2, MYO6, AKR1C3, CITED2, CYP1A1, TWIST1, CX3CR1, ALPP, FOXO1, KCTD5, STXBP6, ROBO1, CCL20, ELL2, VCL, OSBPL9, MLXIP, GDPD3, INPP1, MNAT1, GPATCH8
